# Lomustine-4.2 mg/kg in Corn Oil-Rat-Spleen-0.25d

Organism: Rattus norvegicus
Source: Enrichr library DrugMatrix
Set type: genes differentially expressed in rat or human cells and tissues after a compound
Resource: https://ntp.niehs.nih.gov/drugmatrix/

Up-regulated or higher (304):
Abi3bp, Acd, Actl6a, Acyp1, Adprs, Aif1, Alas2, Ankrd10, Ankrd13c, Anp32e, Anxa1, Arap1, Arhgdib, Arhgef18, Arl2bp, Arl5c, Arl8b, Arpc1b, Atp1b1, Atp5mc3, Atp6ap2, B3GNT1, Babam2, Baz1a, Baz1b,
Bpgm, Btf3, Bzw1, Bzw2, C17h6orf62-ps1, C1qbp, C1qc, Ca3, Cav1, Cblb, Ccl6, Ccnt2, Ccz1, Cd36, Cd37, Cd5, Cd53, Cd74, Cdc42, Cdc50a, Cdk11bl1, Cdk9, Cdv3l1, Cept1, Cggbp1,
Chmp5, Chordc1, Cisd1, Clec4a3, Clk4, Clp1, Cltc, Cnot10, Cnpy3, Coa5, Cops4, Csde1, Ctbp1, Cxcl11, Cxcl12, Cxxc5, Ddx50, Ddx6, Dennd5a, Diaph1, Dnajc9, Dnpep, Dock8, Dusp7, Dync1i2,
Dyrk2, Eef1b2, Efr3a, Eif2s3, Eln, Emc10, Etnk1, Fbln5, Fbxo11, Fbxo9, Fcmr, Fcna, Fech, Flna, Fmnl1, Fsaf1, Fundc1, Gdi2, Ghdc, Glul, Gmfg, Gnb1, Gpbp1, Gpsm3, Gsta2,
Gstp1, Hadh, Hck, HIAT1, Hip1r, Hmgn1, Hmgn3, Hnrnpa1, Hnrnpk, Hnrnpm, Hprt1, Hspa8, Hspe1, Il16, Il2rg, Irf2bpl, Itpa, Ivns1abp, Jchain, Katnbl1, Kcna2, Kmt2c, Kmt5a, Krcc1, Larp4b,
LOC100910973, LOC120101643, LOC366772, LOC685548, Lrba, Lsm5, Lsp1, Ly86, Macroh2a1, Maf, Marchf6, Marcks, Mkrn1, Mphosph8, Mpnd, Mrfap1, Mrpl28, Msl1, Msl2, Myadm, Mycbp2, Myh9, Ncoa1, Ndufa5, Ndufb11,
Nek7, Nek9, Nfe2l2, Cbfb, Npm1, Nufip1, Osbpl9, Ostf1, Otud4, Pabir1, Pan3, Pdia3, Pgam1, Pgap6, Pgm2l1, Phb2, Pik3cd, Pkib, Plac8, Plcg1, Pnrc1, Pnrc2, Ppp1cb, Ppp3ca, Prc1,
Psma6, Ptcd3, Ptpn6, Ptprc, Pum2, Rab21, Rab29, Rac1, Rack1, Rai14, Rassf5, Rbbp6, Rbbp7, Rbis, Rbm25, Rbm39, Reck, Rere, Rfc1, Rfx1, Rhog, Rmnd5a, Rnase4, Rnf10, Rnpc3,
Rpl10a, Rpl12, Rpl23, Rpl39, Rpp14, Rpp30, Rps10, Rps11, Rps19, Rps20, Rps6, Rps8, Rpsa, Rraga, Rrp7a, Rsad2, RT1-Da, RT1-DMb, S100a13, Samd9, Sdcbp, Sec11a, Selenow, Septin1, Serbp1,
Serp1, Sert1, Sf3b2, Shisa5, Skap2, Slc30a9, Slc35b3, Slc40a1, Slc6a18, Slc7a12, Slpi, Smad5, Snrpel1, Snx2, Snx3, Snx5, Son, Sparc, Spcs3, Sptbn1, Srsf5, St3gal6, Stap1, Stard7, Stk10,
Stk38, Stt3b, Sub1, Sypl1, Taf4, Tagln2, Tcf4, Tcp1, Tgfbr1, Thada, Tmed7, Tmed9, Tmem204, Tmem256, Tmem50a, Tmpo, Tns1, Tpm2, Trappc13, Trim5, Triobp, Tsc22d4, Tspan3, Ttyh3, Tubb5,
Txn1, Txnip, Tyrobp, Uba2, Ube2b, Ubl3, Uhrf2, Vdac2, Vdac3, Vegfa, Vim, Vps36, Vps51, Wbp2, Wipf1, Wsb2, Wtap, Xab2, Xpo1, Xpo7, Ybx3, Ywhah, Zcchc7, Zfand6, Zfc3h1,
Zfp330, Zfp36l1, Zfp36l2, Zfx

Down-regulated or lower (296):
Mybl2, Anapc2, C1qb, Rpl6, Cxhxorf38, Atp5po, Srgn, Urod, Eif4e2, Ssna1, Lsm3, Pcmtd2, Cd48, Hmgb2, Stmp1, Tmcc2, Rps5, Kcnn4, Lgals3bp, Fam89b, Gadd45a, Ncapd2, Ppp1cc, Gpha2, Nptxr,
S100b, Ldha, Raly, Il2rb, Rpl10, Lcp1, Isyna1, Vamp4, Tbca, Maf1, Bcas2, B3gnt7, Sdf4, Kifc1, Ddx39a, Wdr45, Abi1, Pck2, Pcyt1a, Septin5, RGD1565157, Abcb6, Rpl32, Mpst, Id3,
Psmb3, Sft2d1, Gss, Khk, Pcsk7, Dlgap5, Ptpn7, Urah, Papss1, Chst10, Bcl7c, Trak2, Aldh16a1, Psmc4, Tfrc, Isca1, Psmd11, Atp5f1c, Gzma, Cope, Cenpe, Hadhb, Slc25a3, Psmb4, Scn4a,
Hspa5, Atp5mc1, Smco4, Tln2, Prpsap2, Pts, Tmem223, Ccl5, Alpk3, Nlgn2, Odc1, Prdx4, Inhbe, Polr2i, Kmt2b, Tnf, Emc6, Srd5a3, Atp5f1d, Polr2c, Capn15, Alad, Adora3, Cox5a, Clta,
Anapc11, Abhd8, Bnip3l, Prg2, Kel, Chrna1, Ikzf5, Npy, Banf1, Gldc, Mrpl53, Trnt1, Ip6k1, Ceacam9, Hmbs, Mgat3, Tmem176a, Asic3, Lage3, Cbx5, Crmp1, Usp2, Mrps5, Popdc2, Cdca8,
Orm1, Dbndd2, Leng9, Cycs, Tacr1, Ca2, Rgr, Msrb1, Setd1a, Serpini2, Isca2, Ciao2a, Asxl1, Map3k12, Gatad2b, Eif2s2, Hemgn, Nxt1, Cavin1, Map2k5, Dhrs1, Myo9a, Creg1, Ezh1, Ctsz,
Hal, Ppp4r3a, Stx1b, Tcf19, Gata1, Vcam1, Pcna, Slc4a1, Ctdsp1, Akt2, Bola3, Lyz2, Psmb10, Ppp1ca, Mki67, Asns, Dusp2, Abtb2, Dek, Cyp1a1, Spc24, Foxa3, Mmp14, Ucp2, Tspan8,
S100a9, Fam117a, Cox7b, Sars1, Hmox1, Baat, Pip5k1c, Fcgrt, Rbm3, Gsr, Ppm1f, Cdk1, Eef1g, Gypc, Rps7-ps20, Limd2, Psmb7, Shmt2, Nop10, Bach1, C9h2orf69, Acp5, Mthfd2, Akr1a1, Mtus1,
Pklr, Fn3k, Kti12, Tagln, Pld2, Eif4a1, Glod5, Rps15, Amfr, Mag, Rpl35a, HIST1H4B, Mbd3, Tacc3, RGD1561181, Nudt4, Atp5mf, Iah1, Taldo1, Pkd2, Dut, Faap24, Ndufb8, S100a4, Plcl2,
Prf1, Ptpa, Folr1, Slc7a7, Tnfsf12, Vipr1, Med1, Sdf2l1, Hrg, Mgat1, Guk1, LOC120102456, Fermt3, Tubb4b, Tuba1b, Adgre5, Rps17, Bsg, Vps25, Sdhb, Efnb3, Lamtor1, Tpsb2, Hipk1, Trappc2l,
Jun, Rhoc, Hrk, C1qa, Adra1b, Smox, Mgp, Nfe2, Mmp2, Lrg1, Srm, P2rx2, Rpl29, Dapk1, Hdac1, Ncaph2, Abcb10, Araf, Pecr, Dohh, Ybx1, Hmga2, Alox15, Sdhd, Ddx24,
Nedd4, Tsc22d1, Pola2, Copb2, Akap4, H2az2, Fuca1, Ubqln4, Cndp1, Brd2, Snrpb, Dpm2, Ewsr1, Serpina3m, Prdx2, Cpeb4, Fam111a, Cyb5a, Ddx1, Tp53, Ndufs7
